Gene list: LJP008 A549 24H-MK-1775-0.04
Species: Homo sapiens
Database: Enrichr library LINCS L1000 Chem Pert
Set type: genes differentially expressed after treatment with a drug or compound
Resource: https://clue.io/

Up-regulated or higher (31):
TENM1 SERPINB2 PLPP3 RAB25 UGDH GJA1 DPYSL3 SORBS2 CPE LRRC15 ZIC1 BTG1 OSMR GADD45B KANK1 P3H2 VTCN1 GBE1 CSGALNACT1 EED HOOK2 SULF1 H1-2 HTRA1 TNFRSF11B
SLC16A3 CITED2 FABP7 MAFF SLC4A4 TGFA

Down-regulated or lower (7):
CHPT1, NEFL, IFI27, BEX3, PEBP1, ZNF586, LAGE3
